Organism: Homo sapiens
Source: Harmonizome dataset CM4AI KOLF21J CRISPRi Gene Perturbation Atlas
Set type: gene perturbation
Association: gene-gene perturbation associations by differential expression of gene A following perturbation of gene B
Measurement: gene expression by RNA-seq

Increased expression (192):
RASGRF1, SH2D6, GRXCR2, HORMAD2, GLYAT, OR2B6, NXPH4, CELF3, CD19, ENTHD1, IZUMO3, SACK1A, SCGN, SLC5A9, ASB15, NAPSA, GPR4, CYP26C1, GJB5, AADACL3, SH3BGRL3, SNAI2, NPB, SLC10A5, NWD1,
HMX3, TP53TG5, BFSP2, TMEM121, DLL4, SPDYE11, ANKK1, CLEC5A, SMIM9, OR2AJ1, C9orf152, GUCY2D, GPR20, FOXD1, OASL, MYH1, MYH6, PNLIPRP2, CD300LF, ST6GALNAC1, KY, ELFN2, ANGPTL8, CCDC198, AJM1,
SPATA46, CCDC190, CHCT1, GSTT4, CFAP299, EXOC1L, LITAFD, TAF9B, ASB9, OSTN, CLDN5, TRIM63, SPDYE18, DMBX1, ZNF575, OVOL3, TLR4, SPMAP1, PDE1B, KCNT1, PIWIL3, GTSF1, PGA5, GPR132, ASIC4,
WDR93, SYT15, TBC1D3I, APOA1, PCDHA11, LRCOL1, CTXN2, CABP7, HP, STAB1, SLC17A8, RORC, SCNN1D, TSPAN32, PRSS55, DMRT1, MC5R, MAEL, NUTM2B, EPO, TMEM132E, CLIC5, OR56A4, SVOP, ISLR,
SERPINA5, CFAP47, IFNL4, DRD5, SAMD5, NIPAL4, SPINK9, CAMK2A, S100Z, HHATL, CALR3, ETNPPL, LCNL1, USP17L2, ZC3H11B, PF4V1, ADAM20, HSD17B13, KCNK15, DENND2D, NLRP14, IL33, PLA2G1B, SLC36A3, CLNK,
ITGAX, NLRP5, MEIS2, PSMA8, IGIP, CYP2C19, LHX3, SLC8A3, SNTN, ANKRD7, CLEC4A, PLCD4, GRAPL, LRRC31, CD27, ARGFX, CLCNKB, PPP1R3D, NLRP1, RPL18A, KIFAP3, DCTPP1, PARVB, CYP11A1, SP140,
PLCXD1, AP3B2, FOXI3, GAS2L1, TRIOBP, MLIP, POLD3, PCDH11X, CNR2, HEY1, MAGI3, C4orf36, KIAA1755, NPSR1, DGAT2, SAP25, KCTD4, CSNK1D, LCLAT1, HMGN5, SRP54, ZC3HC1, NMNAT3, GATD1, PCBD1,
TENT4A, FAM117B, TAF6L, CSKMT, C1QTNF12, FRG1, ZNF385B, ACTR3, SLC35A3, MRPS24, EMC8, STRIP2, WWC3, C12orf57, C2orf92, CCHCR1, NAALAD2

Decreased expression (92):
UPK2, MED4, KCTD11, DOC2B, IFIT2, GGACT, CFAP100, FAT1, STPG4, CNN1, CNKSR2, C1orf146, C11orf87, AOC1, OXER1, VPREB3, RAG1, ZPBP, NPIPA5, CHD5, TTLL2, ITIH4, LHX1, TMPRSS13, ALLC,
PABPC1L2A, C1QL2, AMBP, DRD3, LURAP1L, DNAH2, LYG2, ABCA10, C11orf42, SLC46A3, CCNB3, BCAS1, SRI, NABP2, POLD2, VASH2, CALCB, MARCKSL1, ADAM32, B9D1, LHX4, B4GAT1-DT, LMBR1, SLC26A8, UBA5,
SLC25A27, NCAPD2, CARMIL3, MDGA1, PMP22, RPS6KA4, ZNF225, ALG13, MICB, OSTC, ST7L, JAM2, BMP8A, RBM3, TMEM240, GLCCI1, C1orf94, C12orf56, PTPRO, C12orf43, ZNF775, RIPK4, OGT, MICOS10, YBX1,
CACHD1, XYLT1, ITM2B, PDE9A, ZZZ3, NCOA1, SMC1B, MCM2, CCDC80, CROCC, SKIDA1, PLP2, KCNQ4, TNFRSF10D, ALOX12, DBNDD2, GNG12

Gene set: GNAS
GNAS complex locus. This locus has a highly complex imprinted expression pattern. It gives rise to maternally, paternally, and biallelically expressed transcripts that are derived from four alternative promoters and 5' exons. Some transcripts contain a differentially methylated region (DMR) at their 5' exons, and this DMR is commonly found in imprinted genes and correlates with transcript expression. An antisense transcript is produced from an overlapping locus on the opposite strand. One of the transcripts produced from this locus, and the antisense transcript, are paternally expressed noncoding RNAs, and may regulate imprinting in this region. In addition, one of the transcripts contains a second overlapping ORF, which encodes a structurally unrelated protein - Alex. Alternative splicing of downstream exons is also observed, which results in different forms of the stimulatory G-protein alpha subunit, a key element of the classical signal transduction pathway linking receptor-ligand interactions with the activation of adenylyl cyclase and a variety of cellular reponses. Multiple transcript variants encoding different isoforms have been found for this gene. Mutations in this gene result in pseudohypoparathyroidism type 1a, pseudohypoparathyroidism type 1b, Albright hereditary osteodystrophy, pseudopseudohypoparathyroidism, McCune-Albright syndrome, progressive osseus heteroplasia, polyostotic fibrous dysplasia of bone, and some pituitary tumors. [provided by RefSeq, Aug 2012] (NCBI Entrez Gene Database, 2778)
